Gene set: Genes Down-Regulated In The Astrocytes Of zQ175 KI Mice Vs WT At 2 Month Old GSE124846
Species: Homo sapiens
Database: Enrichr library HDSigDB Human 2021
Study: GSE124846
Set type: gene signatures collected for Huntington's disease research
Resource: https://www.hdinhd.org/

Genes (24):
ADORA2A ATP2B2 BCR CHD4 CLIP4 FRRS1L HNRNPD HTT INSIG1 JTB KIAA1549L MSMO1 PDE10A PENK PPP2R2A PRKCB RGS22 RGS4 RGS7BP SLK SLMAP ST8SIA3 YWHAZ ZHX1
